# Helios Defines Populations Foxp3 GSE117989 1

Organism: Mus musculus
Source: Enrichr library RNAseq Automatic GEO Signatures Mouse
Set type: genes differentially expressed between conditions of a GEO RNA-seq study

Up-regulated or higher (250):
2900026A02Rik, 4921508M14Rik, Abcb1a, Abhd4, Actg2, Adamts6, Adap1, Adora2a, Ahi1, Alcam, Anxa2, Arel1, Arhgap18, Arhgap20, Arhgef5, Armcx4, Arrdc4, Atcay, Atp5if1, Atp9a, Atxn1, Axl, Batf, Bcl2a1b, Bcl2a1d,
Bhlhe40, Bid, Bmyc, Boc, C1qtnf6, Capn3, Casp3, Casp4, Cbx6, Ccdc50, Ccr8, Cd101, Cd200r1, Cd44, Cd83, Cdc25b, Cdcp1, Ceacam-ps1, Cemip2, Cep112, Cep85l, Ces2c, Ces2d-ps, Cfap20dc, Chdh,
Chn2, Chst2, Clip3, Clstn1, Cntln, Colq, Csf1, Cst7, Cul7, Cxcr3, Cybb, Cyfip1, Cyp4v3, Cysltr2, Dab2ip, Dapp1, Ddx43, Dhrs3, Dio3, Dnah7a, E130308A19Rik, Ebi3, Ecm1, Eea1, Egr2,
Endod1, Entpd1, Epcam, Ephx1, Ergic1, Fam124b, Fgd6, Fhip1a, Rgs16, Gm10409, Gm3005, Gm3020, Gm3194, Gm3383, Gm3512, Gm3739, Gm5541, Gm8185, Gpr55, Gprin3, Gramd1b, Grik5, Gsta4, Gucy1a1, H2az1,
Hacd3, Hdac9, Hip1r, Hivep3, Hmgn3, Hopx, Igf1r, Ikzf2, Ikzf4, Il1rl1, Inppl1, Irag2, Irf4, Itgae, Itgal, Itgav, Itgb1, Itgb8, Izumo1r, Kdm2b, Kif13a, Kif13b, Kif5c, Klrg1, Lamc1,
Larp1b, Lclat1, Ldlrad4, Litaf, Lrig1, Lrrc32, Map2, Mapre2, Mcm6, Mctp1, Mgat5, Mmd, Mns1, Mxd4, Myb, Myo1e, Naip2, Naip5, Naip6, Neu3, Nfil3, Niban1, Nlrp1b, Nol4l, Noxa1,
Npas4, Nr3c2, Nrn1, Nrp1, Nsd2, Nt5e, Ntng2, Oas1a, Odc1, Osbpl3, Pdcd1, Pdcd1lg2, Pear1, Peli2, Penk, Pglyrp1, Phactr2, Phlpp1, Phtf2, Pla2g4f, Plagl1, Plcb4, Plcl1, Plscr1, Prkca,
Prox1, Prps1l1, Prr13, Ptger2, Ptgfrn, Ptpn13, Ptprj, Ptprs, Rbl2, Reps1, Rln3, Rora, Rragd, Rsph3b, Runx2, Ryr2, S100a11, Samsn1, Sec11c, Serpina3g, Sh3bgrl, Sh3gl3, Sh3rf1, Slc12a2, Slc22a15,
Slc26a2, Slc35d1, Slc36a4, Smap1, Smim10l2a, Snx13, Socs5, Spock2, Sptb, St8sia4, Stx11, Susd2, Swap70, Syne3, Synpo, Syt11, Tbc1d4, Tdpoz8, Tiam1, Tigit, Tjp2, Tnfrsf18, Tnfrsf1b, Tnfrsf4, Tnfrsf8,
Tnfrsf9, Tnfsf10, Top2a, Tox, Tox2, Trpm1, Trps1, Tspan3, Ttbk1, Ttc39c, Ttn, Twsg1, Ubash3b, Vwa5a, Wls, Ybx3, Zbtb10, Zbtb38, Zc3h12c, Zc3h12d, Zc3h7b, Zcchc18, Zdhhc2, Zfp219, Zfp36l1

Down-regulated or lower (250):
1700025G04Rik, 4930523C07Rik, 9930111J21Rik1, Ablim1, Acp3, Acss1, Actn1, Acvr1b, Acvrl1, Adam12, Adcy6, Adcy9, Add3, Als2cl, Amigo2, Anapc5, Ankrd44, Arhgap29, Arhgef11, Arid3b, Arid5a, Arl4c, Arl5c, Arrb2, Arsb,
Art4, Atp13a3, Atp1b1, Axin2, Bach2, Bcl9l, Bicdl1, C2cd4d, Cacnb1, Camk1d, Camkk2, Camsap2, Card11, Casp8, Ccr2, Cd2ap, Cd40lg, Cd47, Cd55, Cep68, Chd7, Chst10, Clip1, Cnn3, Ccr4,
Commd8, Cux1, Cyp26b1, Cyria, Dag1, Dapk1, Dapl1, Ddr1, Dgkd, Dnajc15, Dock11, Dse, Dsp, E030018B13Rik, Eeig1, Enc1, Entpd5, Epb41l1, Espn, Evl, Eya2, Fam78a, Fntb, Focad, Foxp1,
Fyb1, G430095P16Rik, Galnt10, Galnt4, Galnt6, Gbp2b, GM10800, Gm11346, Gm14125, Gm15280, Gm20696, Gm5511, Gpr132, Gpr146, Gpr18, Gpr183, Grap2, Grk6, Gvin3, Gvin4, Herc3, Hid1, Hs3st3b1, Ifi206, Ifi208,
Ifit1bl1, Ifit2, Ifngr2, Igfbp4, Igsf23, Igtp, Iigp1, Ikzf1, Ikzf3, Il17ra, Il4ra, Il6ra, Il6st, Inka2, Iqgap2, Irgm1, Irgm2, Itga6, Itgb3, Itk, Kbtbd11, Kcna2, Klf13, Klf2, Klf7,
Klrb1f, Kremen1, Lat, Lef1, Lpp, Lratd2, Ly6a, Ly6c1, Map3k14, Map4k3, Mctp2, Me2, Mfhas1, Mgat4a, Ms4a4b, Ms4a4c, Ms4a6b, Mtss1, Myo6, Nabp1, Ndrg3, Nedd4l, Nfe2l2, Nipal1, Nr1d1,
Or13a27, Pacs2, Pag1, Pced1b, Pde3b, Pde4b, Pdk1, Pdlim1, Pecam1, Pik3r5, Pitpnc1, Plxna1, Ppm1h, Prg4, Prkce, Prkcq, Prkd2, Prkd3, Psme2b, Ptk2, Pvr, Pxylp1, Rab3ip, Rapgef4, Rasa3,
Rassf2, Raver2, Rbms1, Rcbtb1, Rcbtb2, Rflnb, Rhox8, Ripor2, Rorc, Rreb1, S1pr1, Satb1, Scml4, Sec22c, Sell, Sema4a, Sgk3, Sh3pxd2a, Sipa1l1, Slc16a5, Slc17a9, Slc25a23, Slc28a2b, Slc30a4, Slfn1,
Slfn5, Smad7, Smchd1, Smurf1, Socs3, Sorcs2, Sox9, Spsb1, Srpk1, St3gal6, St8sia1, St8sia6, Stambpl1, Stx1a, Sytl2, Taf4b, Tanc1, Tbc1d1, Tcf20, Tdrkh, Tdrp, Tet3, Tgfbr3, Tgtp1, Tgtp2,
Thada, Themis, Thra, Tmcc3, Tmem71, Tmie, Trav15-1-dv6-1, Treml2, Trib2, Trim56, Txk, Ugcg, Usp24, Usp28, Usp3, Ust, Vipr1, Vps37b, Zfp1001, Zfp1002, Zfp1005, Zfp217, Zfp354c, Zfp652, Zfp937

Study: GSE117989
